Set: CPD003 MCF7 24H-vorinostat-10.0
Species: Homo sapiens
Database: Enrichr library LINCS L1000 Chem Pert
Set type: genes differentially expressed after treatment with a drug or compound
Resource: https://clue.io/

Up-regulated or higher (184):
ABCB6, ABCC3, ABCC6, ABCF3, ACOX1, ADAM17, ADAM22, ADAM23, ADARB1, ADSL, ALDH3A2, ANGPTL2, ANKRA2, ANKRD26, ANXA9, AOX1, APIP, APOE, ARHGAP12, ARHGAP28, ARHGDIA, ARHGEF18, ARID1A, ATP6V0A1, ATP6V0A2,
ATRX, BAIAP3, BAP1, BASP1, BAX, BCL7C, BDH2, BEST2, BHMT2, BIN3-IT1, BRMS1, BTD, C14orf93, C2CD2L, C2CD3, CA12, CA5BP1, CACNA1D, CACNA1F, CALU, CAMK2B, CAPN1, CCDC144A, CCL18, CCNA1,
CCNA2, CCND2, CD3E, CDKN2A, CDKN2D, CDS2, CEP68, CHERP, CHRD, CHRDL1, CIB2, CLASP2, CLU, CNTNAP2, COL1A1, CRH, CRISP1, CRYGA, CRYGC, CS, CTAG2, CTSS, CXCL11, CXCR6, DCTD,
DDX52, DKK3, DLG2, DPT, DR1, DSG2, DST, DTL, DUSP22, ECEL1, EDA, EDEM3, EI24, ELAVL4, ELP4, EN2, ENSA, EPHA3, ETV2, FAM234B, FAS, FBXL14, FBXO24, FCGR2C, FRS2,
FSHB, FSHR, GALR2, GHR, GK, GNAI3, GNB1, GRM1, GSC2, GTF2E2, GUCY1B2, H2AX, H2BC5, HAB1, HEG1, HLA-F-AS1, HMGXB4, HNRNPL, IFT122, IGF1R, IRS1, ITGB3, KAT8, KCNF1, KDM6A,
KRAS, LAMP2, LIG3, LIMCH1, LMX1B, LST1, MACROH2A1, MAP2K2, MARF1, MEIS3P1, MIA2, MPC2, MPIG6B, MTMR7, NAXD, NBR1, NCR3, NFATC3, NOTCH1, NOX4, NOX5, NR2F6, OGFRL1, PACSIN3, PAGR1,
PBX1, PIN1P1, PKP3, PLS1, PMEPA1, PNLIPRP2, PPP1R3D, PPP6R1, PROM1, PRRC2A, PTK2B, PTPN12, RAB3GAP2, RABL6, RASA1, RELB, RIPOR1, RUFY3, SLC17A7, SMC1A, SNX6, SPP1, ST3GAL6, SYNGR3, TAF7L,
TBC1D9B, TDRD3, TEDC2, TRIM2, VCAM1, VWA7, WWC2, ZNF586, ZXDB

Down-regulated or lower (214):
ADCY2, HEMK1, TRAPPC6A, RBM48, AMD1, ATP8B4, POLD4, DPP6, RAC2, AFF1, CLEC4M, ASIC3, CHMP3, CHD3, ADSL, CSPG5, ARL2BP, UBE3B, CNN3, OXCT1, CLCNKB, TIMM17B, DMP1, IFNGR1, CLPP,
H2BC9, GPR161, EIF2AK1, DCAKD, FGFR2, GAPDH, CALML4, CDC14A, DIAPH1, CLTB, CCHCR1, CSNK2A1, ADCY1, POLG2, CD4, TOP2A, NNT, CD44, AARSD1, EIF1, APOBEC3G, DVL2, MYO1F, FBXO11, ATP6V1D,
DKK3, TMCO1, MTDH, CADM4, AASDHPPT, DCAF7, ALDOC, NPAS2, GUCY1A2, COL4A3, MOG, ABHD17A, LRCH1, CD3G, BMP7, ASPN, JMJD6, BAZ2A, DUSP4, CR2, AARS1, CABIN1, CRB1, EPHX2, EBP,
COA1, ARHGAP25, GCNT1, PUM2, EPS8L3, GFI1B, CD47, DAXX, PHGDH, CALY, AGER, IL6ST, CXCR1, ARL1, CLCA1, FAM171A1, EPO, ARHGAP35, POP4, FERMT2, CSTF2T, ATP2C1, APPBP2, UBE3C, ADGRA2,
CRYZ, CDH11, CYLD, CTRL, ASMT, DNAJA2, IKBKE, ELMO1, HLA-DRA, GNPAT, HMGN4, TMPRSS3, SMNDC1, CENPC, NVL, RFX5, CCDC93, NRP1, P2RY13, ATP2A3, NENF, CDH18, ADD3, EML3, SLC25A46,
CACNG2, GGCX, HLA-DMA, CAPZB, DDOST, JPT2, CCL5, PCMT1, ALCAM, GABPA, DNAJC4, HR44, DNAH17, DIMT1, FPGT, OXA1L, LINC01565, DSCC1, BLK, TOX4, ADGRE3, ZNF768, APAF1, CCNT2, ELP1,
PPP1CA, HUWE1, CTSE, BSPRY, IL1A, MNAT1, CBS, CASP10, GLOD4, EIF4A1, EIF4G1, KNG1, HAUS5, ARAP2, TAF6, B3GALT1, URI1, DSP, ADAM5, ARL6IP4, ATP5MG, HFE, CUL9, GMIP, CLINT1,
DDX43, EFCAB14, KLF15, ARHGEF12, SHB, ELK4, GPRASP1, CCNP, DTNA, UBE2L6, FRZB, PRDX6, CNOT4, AQP9, DEGS1, NPRL3, CRYBB1, EED, EXTL3, AP1M2, RTL10, CYP1A1, USP14, RAB3GAP1, BTN3A1,
BMP5, FBRS, PCM1, TCERG1, ARPC5, DR1, IARS2, DBP, ACTR5, CBX3, ZC2HC1C, ADGRB1, ARID4B, CDHR5
